# ESR2 KO MOUSE GSE1050 CREEDSID GENE 901

Organism: Mus musculus
Source: Enrichr library TF Perturbations Followed by Expression
Set type: genes differentially expressed after knockdown, knockout, mutation or overexpression of the named gene
Resource: http://www.ncbi.nlm.nih.gov/geo/

Up-regulated or higher (160):
Atp5f1e, Anapc5, Timm13, Lpin1, Sar1a, Sumo1, Atp5mk, Gys1, Txnl4a, Myl2, Ybx1, Ndufb6, Psmb3, Ndufa9, Pla2g12a, Fdx1, Adsl, Ogg1, Cacng1, Pdha1, Adcy2, Chchd10, Mknk2, Csnk1g2, Eif3c,
St3gal5, Eno3, Ablim1, Fyttd1, Snrk, Lamp1, Myl12b, Ubb, Gnas, Atp5po, Gsk3a, Rpl34, Pmm1, Txnip, Pdcl3, Rap1gap, Ndufa5, Bri3, Atp2a1, Tradd, Kansl2, Tnni2, Wbp1, Hdgf, Uqcrq,
Coq9, Ankrd2, Rbm38, Wfs1, Cops6, Tnni1, Bzw2, Ldb3, Rpl19, Myl3, Nop2, Akirin2, Arfgap2, Mapk12, Ndufs3, Micos10, Psmd1, Aldoa, Tpm3, Socs2, Mapkapk2, Cox7a2, Timm17a, Csrp3, Ubc,
Tnnc2, Snrpb, Stim1, Sec13, Uqcrc2, Uqcrc1, Sema6c, Ndufb5, Myog, Mid1ip1, Postn, Rps23, Art1, Mgst3, Cox6a2, Nipsnap2, Pkm, Mrpl18, Gsto1, Cacna1s, Nfe2l1, Ogdh, Arf1, Jund, Fzd9,
Polr2m, Chd4, Aqp1, Dbndd2, Ctdsp2, Slc25a11, Ndufv1, Ak1, Tuba4a, Ndufc1, Fxyd1, Tef, Prmt1, Ndufa11, Atf4, Rplp0, Hpcal1, Cmbl, Gapdh, Ache, Hk2, Wdr1, Ndufb3, Sptan1, Eif3g,
Actr3, Tnnt3, Acot13, Nrap, Rbfox2, Tle5, Tbc1d10a, Acta1, Pdlim1, Smtn, Scx, Rpl41, Eef1a2, Mknk1, Abcb4, Trim13, Sdhd, Grina, Ank1, Nf2, Coq10a, Aco2, Psmd7, Atp5pf, Rpl28,
Fhl1, Mb, Ubac1, Myl1, Homer2, Ogfr, Sspn, Nrep, Casq1, Rab4a

Down-regulated or lower (390):
Clip4, Ndfip1, H1f0, Dusp1, Cystm1, NR1I4, Fkbp1a, Retreg1, Acss1, Myh1, Slc25a4, Acsl1, Pnpla2, Pgam2, Atp6v0c, Cyp2e1, Nr4a1, Ndufb8, Myom1, Naca, Naxe, Mrps14, Nek7, Hnrnpa2b1, Flot1,
Dhrs4, Rpl10, MT2A, Eci2, Phpt1, C1qc, Prdx3, Ctss, Cd164, Cog6, Hsd17b10, Cav1, Tmem234, Fkbp3, Mbnl1, Col4a2, Timp3, Psmc2, Mpc2, Hspa1a, Rps3, Pcbp1, Col6a3, Actn3, Id1,
Hspd1, Klhl9, Gas1, Mrpl30, Cfd, Myh7, Add1, Apba3, Klf4, Srp14, Ptp4a1, Myh4, Fkbp9, Itm2a, Fez2, Twf2, Plk3, Gfm1, Rpl36, Bag1, Etfa, Ccng1, Rps5, Skp1, Junb,
Rhob, Adipoq, H2ac6, Hdac7, Dync1i1, Ndufa13, Zmynd11, Psmc6, Rpl37a, H2bc4, Capns1, Vcp, Polr2l, Psap, Cs, Eid1, Rpl3, Rpl5, H3f3b, Nnt, Atp5f1c, Eif1, Ier2, Gstp1, Tmem129,
Morf4l1, Ghitm, Sf3a2, Cd24a, Nop10, Btg2, Pygm, Etfb, Gng5, Idh2, Kif1c, Cycs, Rpl21, Ypel3, Dld, Rtn4, Eprs1, Park7, Tpm2, Sprr2g, Vamp5, Serping1, B2m, Pdk4, Rtn2,
Zfand6, Cox7c, Ppp1cb, Actr2, Nomo1, Acadl, Hsph1, Cox6c, Slc35b1, Tspo, Gpc1, Cpt2, Ssu72, Mtfr1l, Pttg1, Acadm, Adh7, Ckm, Cox7b, Atl2, Tmem205, Sdha, Igdcc3, Gpx3, Rpa1,
Gabarapl1, Atp6v1g1, H19, Cul2, Ifrd1, Dscaml1, Rab11b, Sumo3, Pfkm, Ifitm3, Copz2, Pgk1, Hsd3b7, Map1lc3a, Abcc3, Brk1, Epn1, Lpl, Aldh2, Sparc, Ptma, H3f3a, Myoz1, C3, Ubl5,
Fth1, Ahnak, COX8BP, Bloc1s1, Tgfb3, Stk40, Nfix, Msn, Bag3, Snx3, Cox7a2l, Tob1, Gsn, Plpp1, Rin2, Psmc5, Serpinh1, Ugp2, Laptm4a, Rpl7a, Pabpc4, Bscl2, Igsf10, Tuba1a, Saraf,
Gyg1, Col1a2, Mt3, Acyp2, Sgcg, Sar1b, Anxa5, Lrg1, Basp1, Htra2, Abhd16a, Arl2bp, Vdac3, Serinc3, Hadhb, Tnnt1, Psmb5, Bnip3, Mgp, Atp6v0e2, Ndufa3, Fabp3, Echs1, Pxmp2, Rps11,
Ube2b, Med27, Mrfap1, Gpam, Efna3, Phb2, Polr2k, Marchf5, Ap4s1, Psd, Lmo7, Pip4p2, Ech1, Cfl1, Dbi, Sdhb, Atp5f1a, Cox7a1, Ptms, Rps6, Anxa6, Slc25a20, Rpl18, Nr1d1, Npm1,
Rsrp1, Il27ra, H2af-ps2, Tuba1c, Eif4a2, Rps26, Plec, Inppl1, Ube2r2, Ndrg2, Cct8, Uqcc1, Hspa5, Timm23, Ppp6r3, Ldhb, Gtf2a2, Paip2, Tpi1, Jtb, Tmsb4x, Mcl1, Swi5, Tuba1b, C12ORF57,
Etfdh, C4a, Emc6, Oxct1, Zfp106, Aimp1, Rplp1, Anxa11, Phyh, Ddx5, Eef2, Eln, Ptp4a3, Tmem38b, Cryab, Rac1, Rps2, Csde1, Rpl22l1, Col1a1, Rps19, Rere, Ndufb9, Cox5b, Pabpc1,
Polm, Rrad, Strn3, Cyb5a, Cct4, Cd74, Dnaaf10, Fermt2, Cd99, Dcn, Ctsd, Actg1, Pdcd5, Rps7, Hgs, Plin4, Zfand5, Hint1, Ighd, Lum, Rps17, Cebpa, Sptbn1, Mlycd, Hspa8,
Hk1, Pvalb, Zfr2, Tmem119, Ctsl, Gstm1, Ldaf1, Acaa2, Abcd3, Tspan7, Map1lc3b, Fos, Pdrg1, Apoe, H6pd, Nrdc, Ywhag, Stom, Tpt1, Gaa, Exosc5, Hrc, Ndufs2, Cbfb, Sprr1b,
Rpl7, Sgk1, Suclg2, Decr1, Gabarap, Atp6v0b, Hspe1, Ppia, Rpl37, Syngr1, Eif3m, Arl6ip5, Atp2a2, Myadm, Immp1l, Itgb1, Col4a1, Ndufa2, Sct, Isca1, App, Rps27a, Chrna1, Gnai3, Hspa9,
Cox17, Rpl10a, Pnrc1, Elac2, Pgm2, Stx12, Eci1, Cst3, Rab18, Eef1a1, Mrps21, Cd63, Rdx, Cpe, Slc25a25

Study: GSE1050
